# BA-60-DR11_0.1uM

Organism: Homo sapiens
Source: Harmonizome dataset NIBR DRUG-seq U2OS MoA Box Gene Expression Profiles
Set type: drug perturbation
Association: gene-drug perturbation associations by differential expression of gene following drug perturbation
Measurement: gene expression by RNA-seq

Dose=0.1uM, Scd1-IN-1, SCD inhibitor targeting SCD (Novartis, 25154387)

Increased expression (26):
RPLP2, SELENOW, LGALS1, BLVRB, RPL18A, CD151, POLR2I, PHPT1, SPCS1, MLF2, OTOP2, NDUFA11, PRAF2, RPS15, GSTP1, C19orf33, FAU, S100A6, COX8A, DKK3, APEH, NDUFA3, RPL37A, FBXW7, C12orf57,
NME1

Decreased expression (3):
NFKBIA, HNRNPAB, ELAVL1

Link: https://pubchem.ncbi.nlm.nih.gov/compound/25154387
